# LJP006 HS578T 24H-withaferin-a-3.33

Organism: Homo sapiens
Source: Enrichr library LINCS L1000 Chem Pert
Set type: genes differentially expressed after treatment with a drug or compound
Resource: https://clue.io/

Up-regulated or higher (168):
TRIB3 MXI1 COBL HEY1 LTF H2BC12L NSFL1C TAX1BP1 RAB5IF NCOA3 ZNF292 SLCO4A1 ATF3 ISG20 ABHD4 PMAIP1 KYNU CADM1 RAB29 SIK1 JUNB IER2 RAD9A AQP3 HSPA1A
CKS2 COL2A1 GNLY FOXC1 SLC6A14 CXCL13 ATP6V1E1 PIK3C2A KRT23 EGR1 NEDD4L PNP ST3GAL6 TUFT1 SCGB1D2 IL1R2 KLHL21 TFPI TUBA4A KRT6B PERP H2BC12 DNAJC6 KRT14 NPC1
NIBAN1 ELF5 FOSB JMJD6 DNAJB2 DUSP3 CRABP1 NR4A1 DYRK3 S100A8 DUSP1 HSPBAP1 HSPA6 RGS2 ADAM28 TUBB2A TAC1 TUT7 CDKN1A SIK3 RNF114 CD36 SLC38A1 HMOX1 DDIT3
NCALD KDM7A ATP1B1 TRIM29 MT1X GLRX GCNT3 GADD45A DUSP6 NR4A2 S100A9 ZC3H15 BTG2 IFRD1 TXNIP H2BC8 EGR3 IL6R CRYAB IL6 MT1M RRAGD PEA15 SNX11 BAG3
KRT16 MFAP3L AIM2 FEZ2 CDC25A DRC9 CA2 KRT5 HSPH1 GADD45B HSPB8 FGF13 DSP DENND1B SAT1 GPC3 ZFAND5 WBP2 PPP1R15A SLC30A1 NCF2 KLF10 GLA MIR22HG AKR1C1
IGF2BP2 STX3 ZFP36 LOC100505650 SLC6A8 DNAJB1 MAP1LC3B NEU1 IDS CTH CYB5R1 SERPINA3 SLC2A3 GATA3 P4HA1 GLS PSMD13 MAOB PELI1 ADGRG2 CD55 CXCL5 MOSPD1 DNAJB4 CEBPG
MCOLN1 TRPS1 FTH1 IL10RA HTATIP2 ME1 USP47 KLHL24 CD52 ASS1 MLLT11 CHIC2 F13A1 ZNF331 UFD1 MAFF SMIM7 OSER1

Down-regulated or lower (146):
ACOX2 ACTA2 ADD3 ADO AEBP1 AKAP12 AKAP7 AKR7A2 ALDH1A3 AP2B1 ARHGAP1 ARHGDIB ARL4C ARMCX2 ARPC1A AXL BST2 C6orf62 CALD1 CCDC85B CCNG1 CD99 CDH11 CILP CNN3
COL1A2 COL5A1 COMP CTBP1 CXCL12 CYFIP2 DAG1 DCK DDB2 DLD DPY19L2P2 DPYSL3 EFEMP1 ERAP2 F2R FAM3C FBN1 FHL1 FLNB FLRT2 FSTL1 GATM GBP1 GSTM3 H4C3
HEG1 HLA-B HLA-C HLTF HNRNPA3 HNRNPD HS3ST1 IARS2 IFI44L IFIT1 IFRD2 IGFBP2 IGFBP3 IGFBP7 IMPDH2 IPO5 ISG15 KIF20A LAMA4 LAMB1 LAMC1 LGALS3BP LIG1 LOXL1 LRIG1
LTBP2 LYPLA1 MAN1C1 MAN2B2 MARCKS MARCKSL1 MBNL1 MCM5 MGP MTHFD1 MX1 MYH10 MYLK MYOF NDN NNT NREP OAS2 OAS3 OXCT1 PBX1 PCCB PDGFC PDGFD PDGFRA
PDIA5 PDLIM2 PEX11A PGM1 PLCB3 PLS3 PLSCR4 PNMA2 POSTN PRKAR2B PRRX1 PRSS23 PSD3 PSMB8 PTGIS RAMP1 RARRES1 RBFOX2 RBM3 RGS5 SEC23A SERBP1 SERPINE2 SLC39A6 SLC4A4
SMAD3 SORBS3 SOX4 SPARC SRI STMN1 SULF1 SYNJ2 TGFB1I1 TGFBR2 THBS1 TIMP3 TM4SF1 TMEM14A TMEM47 TP53 TPM1 TUBB TYMS VCAN WWTR1
